Organism: Homo sapiens
Source: Harmonizome dataset Tahoe Therapeutics Tahoe 100M Perturbation Atlas
Set type: drug perturbation
Association: gene-drug perturbation associations by differential expression of gene following drug perturbation
Measurement: gene expression by RNA-seq

Increased expression (100):
HSP90AB1, USP9X, PABPC1, NPM1, PHF3, ZNF292, PDIA3, OGA, TOP2A, RAD21, HSP90B1, RPS2, PEG10, CENPF, QKI, BTAF1, BTBD3, PRELID2, DDIT4, PDE4D, ARL6IP1, TUT4, CANX, DDX1, ANLN,
GSE1, UBR5, WDR45B, ZEB1, FXR1, XPO1, NAP1L1, NAMPT, YWHAE, HELZ, PGK1, TPX2, KIF11, RBPJ, ITGAV, NKTR, YME1L1, PDIA4, RNF145, DLGAP5, WAC, B2M, ZNF654, TOP2B, TMSB4X,
CDK19, CKAP5, HMGB2, KLHDC10, SETD5, ITM2B, LNPK, PDE4B, TNPO1, TBL1XR1, NDFIP1, HNRNPR, FOXC1, ACSL3, CAMTA1, IL6ST, STAT1, FAM13A, MXI1, HYOU1, NUP58, RARS1, SMC4, CCSER2, CEP295,
CEP350, MNAT1, MTF2, CALM2, DEK, IL13RA1, MEOX2, IRF2BP2, TM9SF2, ZNF608, WDR43, CCNB1, MEF2A, CCT6A, RSL1D1, EMSY, ITGA6, EIF4A2, PTMA, RBM33, AP3S1, CDC27, NFAT5, IPMK, SOX9

Decreased expression (100):
CADM2, MEST, HMGA2, PRKG1, VIM, B3GALT1, TRIO, LPP, FNDC3B, TSHZ2, CTBP2, VEGFA, ZFAND3, MAP1B, TEAD1, HMGA1, TMSB10, FBXL7, RPS24, MSRB3, KAZN, ACTG1, RPL31, MGP, KANK1,
EGFR, BAZ2B, EEF2, RPS14, GMDS, IMMP2L, TIMP2, SCD, GTF2IRD1, ZMIZ1, RPL34, RPS16, LARP1, AK1, TPK1, ZFHX3, FBXW11, KHDRBS1, JMJD1C, RANBP17, BMPR2, SIK3, THSD4, RSU1, UBE2R2,
MEIS2, ARID2, CUX1, RPLP1, RAB7A, ZBTB20, RPL28, POTEF, SMARCA4, S100A9, KDM4B, DOCK1, PRRC2B, TTC28, RPS17, ANKRD11, LARGE1, TFCP2, HSPA9, FLNA, GNB1, PKM, RPL7A, RPL23, ASAP1,
MSI2, TBC1D22A, SAMD4A, STXBP5, BRD4, RPL35, ZNF609, RERE, FOXO3, AGO3, HIPK2, PPP1R9A, RPS23, EHMT1, RPS13, KAT6B, AFAP1, RPS29, EFNA5, NFATC3, RABGAP1L, AFG2A, ATRX, BSG, SOS1

Gene list: Phenylephrine (hydrochloride)_AN3 CA
Phenylephrine (hydrochloride) perturbation in AN3 CA cell line (Tahoe Therapeutics)
